Organism: Homo sapiens
Source: Enrichr library RNAseq Automatic GEO Signatures Human
Set type: genes differentially expressed between conditions of a GEO RNA-seq study

Up-regulated or higher (250):
ABCG5, ACRV1, ACTA1, ACVR1, ADGRB2, ADGRE5, AGAP2, AGFG2, AGK, AICDA, AL049829.1, ANO2, APC2, AQP3, ARHGEF16, ATOH8, ATP2B2, BASP1, BEND5, BMP2, BSPRY, CA2, CAPN5, CAPS, CASKIN1,
CBR3, CCDC71L, CCND1, CCND2, CCNO, CD82, CDH12P2, CDH15, CFAP77, CHRD, CIROZ, CITED2, CKAP4, CLCNKA, CLDN6, CLMB, CLSTN3, CNBD2, CNN1, COQ10A, CORO7-PAM16, CPT1B, CRIPAK, CSAG3, CSDC2,
CSPG5, CYP27A1, DEPP1, DLX3, DMTN, EFEMP2, EFNB1, ELFN1, ENO2, EPHA2, EPHB2, ERICH5, ETV4, ETV5, EXOC3L2, EZR, FA2H, FAM234B, FGF11, FGF18, FIBIN, FJX1, FLRT1, FOXB1, FXYD6,
FZD10, FZD8, GATA4, GATA5, GDPD5, GFAP, GGT1, GIPC3, GLRB, GPC2, GPSM3, GRIN3B, GYG2, H2AC19, HAND1, HAP1, HECTD3, HES5, HID1, HMOX1, HOXA10, HOXA11, HOXA3, HOXA4, HOXA5,
HOXA7, HOXA9, HOXB2, HOXB5, HTR3A, IDH1, IDUA, IGDCC3, IGLON5, JAM3, KCNH2, KCNJ11, KCNQ1, KDELR2, KIF1A, KLHDC7A, KLHL30, LARGE2, LDAF1, LGI3, LHX6, LIME1, LMF1, LMNTD2, LRRC32,
LRRC38, LYPD1, MAFB, MAG, MAGEA2B, MAGED4, MAPRE1, MBL1P, MCAM, MICAL1, MLC1, MOB3A, MOCS2, MRS2, MSI1, MTARC1, MUC3A, MXRA7, MYOM2, NAGK, NAPG, NCS1, NHLRC4, NLRP1, NOD2,
NRXN2, NTRK1, NTSR1, OPTN, ORAI3, P2RX2, PADI2, PARP10, PAX1, PDSS1, PGPEP1, PHLDA3, PLD4, PLEKHA8P1, PLEKHB1, PLIN4, PLIN5, PLPP4, PLPPR3, PMAIP1, PMM2, PON2, PPP2R5B, PRR36, PRSS8,
PSEN2, PVALB, PYURF, QNG1, RAB15, RAB6C-AS1, RAC2, RAI2, RAP1A, RAP1GAP, RASD2, RASL11A, RDH11, RGL2, RHEBL1, RIPOR2, RNF144B, RNF208, RP1-13D10.2, RP11-1035H13.3, RP11-347C12.1, RP11-465B22.3, RP11-514P8.6, RP11-864I4.1, SARDH,
SBSPON, SCAMP5, SCN1B, SEMA3B, SERP2, SERPING1, SH2D5, SHC2, SHISA2, SIRT4, SLC10A4, SLC44A3, SMAD6, SMIM30, SMPD1, SOX4, STK24, STK40, SUSD2, SUSD4, SYDE1, SYT17, TAC3, TAP1, TICAM1,
TIPE1, TJP3, TLE2, TMEM179, TMEM184A, TMEM9B, TRABD2B, TRPV4, TRPV6, TSPAN33, TTYH1, TUBB4A, UTF1, UTS2R, VIPR1, VMA21, VPS37B, WBP1L, WNT11, WNT7B, YPEL3, ZCCHC12, ZFAND3, ZNF503, ZNF853

Down-regulated or lower (250):
AC005943.2, AC011290.5, AC026348.1, ACADM, ADAMTS12, ADRB1, AGGF1P1, AKIRIN1, ALPK2, ANPEP, AP000295.9, AP000304.12, AP3B2, ARHGEF9, ASAP3, ATF1, AZIN1, B4GALT1, BEND6, BICD2, BLOC1S6, BRPF1, C10orf105, C10orf95, C9orf78,
CADM2, CALCRL, CASP7, CASP8, CCN1, CD164, CDCA7, CDK14, CDV3, CENPL, CENPS-CORT, CFTR, CLMP, CNNM4, CNR2, COL6A3, COX15, CPED1, CRB1, CREBL2, CTD-3088G3.8, CTD-3105H18.18, CXCL3, CXCL5, CXCL8,
DCAF6, DCT, DENND5A, DENND6A, DENR, DHRS4L1, DHX37, DNAH12, DOK6, DUSP19, DUXAP8, DYDC2, DYM, EARS2, ELP1, ENOX2, ERLIN1, FAM171A1, FAM3C, FAM78A, FECH, FKBP14, FMC1-LUC7L2, FNBP1, FNDC11,
FOXP4, FTH1P5, FUT4, G3BP2, GABRA3, GALNT13, GALNT4, GANAB, GFPT1, GLE1, GNL3LP1, GORAB, GRPEL2, GTF2H3, GUCY1B2, HABP4, HSDL2, HSP90AA1, HSPA9, IL1B, INSIG1, IRGM, ISCA1, ISG20L2, KDM2B,
KLHDC10, KLRK1, KRABD2, LDLR, LL22NC03-80A10.6, LPCAT1, LPP, LUZP4, LYPD6, MAP3K4, MCM6, MCRIP2P1, ME1, MESD, MEX3A, MEX3D, MIMS2, MTND5P11, MYB, MYH9, MYO9B, MYOZ3, NACC1, NFE2L1, NOC3L,
NOLC1, NT5E, NUBPL, NUDCD3, OPN3, OPRM1, OR7D2, OSBPL5, PCCA, PCDHGA1, PCNX3, PCSK2, PDCD7, PERP, PIGW, PIWIL2, PLA2G12A, PLEKHB2, PLRG1, POLR2D, PPFIA2, PPP1R3B, PPT1, PRH1-PRR4, PRMT6,
PRUNE2, QTMAN, RAB3C, RAB5A, RGS5, RHOQP1, RP11-145E5.5, RP11-156P1.2, RP11-163E9.2, RP11-490K7.4, RP11-548K23.11, RP11-849H4.2, RP5-1052I5.2, RPLP0P2, RRBP1, SARM1, SAXO2, SERPINB2, SETD7, SHLD2, SKA2, SLC16A8, SLC16A9, SLC1A2, SLC25A44,
SLC33A1, SLC7A11, SMARCE1, SMIM10L2B, SNX29P2, SRP54-AS1, SRSF8, STX12, STX16-NPEPL1, SUV39H2, TAF1A, TAX1BP1, TBC1D9B, TCFL5, TCOF1, TDG, TGFB2, THBS4, TMEM117, TMEM39A, TPM4, TPRG1, TRAF3, TTC27, TTC33,
TTPAL, TUFT1, UBE2D1, UBE3A, UNKL, VSIG2, WBP11, WBP4, ZBTB12, ZBTB5, ZCCHC10, ZCCHC3, ZDHHC22, ZDHHC8BP, ZFAND1, ZFP90, ZFP91-CNTF, ZFTA, ZNF100, ZNF134, ZNF138, ZNF17, ZNF180, ZNF182, ZNF184,
ZNF197, ZNF204P, ZNF227, ZNF23, ZNF252P, ZNF256, ZNF267, ZNF271P, ZNF354A, ZNF41, ZNF436, ZNF559-ZNF177, ZNF585B, ZNF589, ZNF616, ZNF618, ZNF629, ZNF658, ZNF664, ZNF681, ZNF721, ZNF761, ZNF813, ZNF845, ZW10

Gene set: Circmrps35 Mediated Mrna Profiles GSE121382 1
Study: GSE121382
